Organism: Homo sapiens
Source: Harmonizome dataset NIBR DRUG-seq U2OS MoA Box Gene Expression Profiles
Set type: drug perturbation
Association: gene-drug perturbation associations by differential expression of gene following drug perturbation
Measurement: gene expression by RNA-seq

Increased expression (3):
RHOG, RPL31, RPS29

Gene set: AE-94-OX50_0.1uM
Dose=0.1uM, N-(2,6-Dichloro-pyridin-4-yl)-2-{3-[2-(4-methyl-piperazin-1-yl)-2-oxo-ethyl]-2,4-dioxo-3,4-dihydro-2H-quinazolin-1-yl}-acetamide, S1PR2 antagonist;S1PR4 antagonist targeting S1PR4 (Novartis, 59317685)
Link: https://pubchem.ncbi.nlm.nih.gov/compound/59317685
